Organism: Homo sapiens
Source: Enrichr library LINCS L1000 Chem Pert
Set type: genes differentially expressed after treatment with a drug or compound
Resource: https://clue.io/

Up-regulated or higher (78):
KBTBD11, PSG3, MDN1, IVD, DICER1, QPCTL, GATA3, TM4SF1, PPBP, GFUS, IFT122, MAPK1IP1L, TBC1D1, MAU2, NPAS2, ATP1B1, SHTN1, ANK2, TGFBR2, ITGA4, CHAC1, RBKS, CXCR4, RTN3, INTS9,
BCL2, ARHGAP22, SULT1E1, PRY, KLHL9, YME1L1, HUS1, DLGAP4, ITGB4, TM2D3, TOX4, JMJD7, KCND3, IL6ST, ASRGL1, IL27RA, ARHGAP19, BRD3OS, FSD1, SERPINA6, ALDH3A2, TAFAZZIN, CDK8, PLA2G2E, UCP3,
OSBPL7, INO80B, ORC1, TCF20, KAT7, VAMP2, PRPF18, EYA2, TOR1AIP1, CAPRIN1, GALNT10, TJAP1, MELK, NRIP3, EHMT1, RABEPK, MARS1, PSORS1C2, HDC, TAF6, HSPH1, KCNF1, CLCNKB, CRIM1, GCLC,
NCR1, HUNK, RPA1

Down-regulated or lower (50):
- ATF7IP (activating transcription factor 7 interacting protein)
- HLA-DRA (major histocompatibility complex, class II, DR alpha)
- BLOC1S1 (biogenesis of lysosomal organelles complex 1 subunit 1)
- CSNK1A1 (casein kinase 1 alpha 1)
- ADRA2A (adrenoceptor alpha 2A)
- BTNL8 (butyrophilin like 8)
- GHITM (growth hormone inducible transmembrane protein)
- CD81 (CD81 molecule)
- ACSBG1 (acyl-CoA synthetase bubblegum family member 1)
- SCP2 (sterol carrier protein 2)
- NCK2 (NCK adaptor protein 2)
- HESX1 (HESX homeobox 1)
- CDC14B (cell division cycle 14B)
- DYRK1B (dual specificity tyrosine phosphorylation regulated kinase 1B)
- DNM2 (dynamin 2)
- WDR26 (WD repeat domain 26)
- CENPM (centromere protein M)
- DOCK5 (dedicator of cytokinesis 5)
- BMP3 (bone morphogenetic protein 3)
- CLTA (clathrin light chain A)
- ATP2B4 (ATPase plasma membrane Ca2+ transporting 4)
- BTF3 (basic transcription factor 3)
- OPRM1 (opioid receptor mu 1)
- CACNB1 (calcium voltage-gated channel auxiliary subunit beta 1)
- NRF1 (nuclear respiratory factor 1)
- C11orf71 (chromosome 11 open reading frame 71)
- DIMT1 (DIM1 rRNA methyltransferase and ribosome maturation factor)
- NTRK2 (neurotrophic receptor tyrosine kinase 2)
- DOP1A (DOP1 leucine zipper like protein A)
- BLNK (B cell linker)
- RMC1 (regulator of MON1-CCZ1)
- PRCP (prolylcarboxypeptidase)
- CLIP1 (CAP-Gly domain containing linker protein 1)
- CIB2 (calcium and integrin binding family member 2)
- ASAP3 (ArfGAP with SH3 domain, ankyrin repeat and PH domain 3)
- RENBP (renin binding protein)
- ATG3 (autophagy related 3)
- KIF14 (kinesin family member 14)
- CREBZF (CREB/ATF bZIP transcription factor)
- AGRN (agrin)
- B9D2 (B9 domain containing 2)
- CLN3 (CLN3 lysosomal/endosomal transmembrane protein, battenin)
- CCNF (cyclin F)
- IL1RN (interleukin 1 receptor antagonist)
- C1QL1 (complement C1q like 1)
- CCDC59 (coiled-coil domain containing 59)
- AKAP13 (A-kinase anchoring protein 13)
- RREB1 (ras responsive element binding protein 1)
- DUSP10 (dual specificity phosphatase 10)
- LAMB4 (laminin subunit beta 4)

Gene list: CPC004 HCC515 6H-fulvestrant-10.0
